# BRD-A19500257_geldanamycin_NCIH596_6.0_h_10.0_um

Organism: Homo sapiens
Source: Harmonizome dataset LINCS L1000 CMAP Signatures of Differentially Expressed Genes for Small Molecules
Set type: small molecule perturbation
Association: gene-small molecule associations by differential expression of gene following small molecule perturbation
Measurement: gene expression by L1000 assay

Increased expression (48):
- CORO1A (coronin 1A)
- 1060P11.3
- DNAJB1 (DnaJ heat shock protein family (Hsp40) member B1)
- PITX1 (paired like homeodomain 1)
- CHI3L1 (chitinase 3 like 1)
- DNAJB9 (DnaJ heat shock protein family (Hsp40) member B9)
- CADM1 (cell adhesion molecule 1)
- RRS1 (regulator of ribosome synthesis 1)
- CBS (cystathionine beta-synthase)
- COL5A1 (collagen type V alpha 1 chain)
- JUN (Jun proto-oncogene, AP-1 transcription factor subunit)
- TIMP3 (TIMP metallopeptidase inhibitor 3)
- SLC1A4 (solute carrier family 1 member 4)
- HSPA6 (heat shock protein family A (Hsp70) member 6)
- IGHM (immunoglobulin heavy constant mu)
- CAST (calpastatin)
- BAG3 (BAG cochaperone 3)
- CA2 (carbonic anhydrase 2)
- EVI2A (ecotropic viral integration site 2A)
- CKAP4 (cytoskeleton associated protein 4)
- IGHD (immunoglobulin heavy constant delta)
- IGKV1-5 (immunoglobulin kappa variable 1-5)
- TUSC3 (tumor suppressor candidate 3)
- FAM117A (family with sequence similarity 117 member A)
- GRWD1 (glutamate rich WD repeat containing 1)
- SULF1 (sulfatase 1)
- IGLJ3 (immunoglobulin lambda joining 3)
- CDK2AP2 (cyclin dependent kinase 2 associated protein 2)
- HYOU1 (hypoxia up-regulated 1)
- KLHL21 (kelch like family member 21)
- GPR88 (G protein-coupled receptor 88)
- PDE8B (phosphodiesterase 8B)
- HERPUD1 (homocysteine inducible ER protein with ubiquitin like domain 1)
- FN1 (fibronectin 1)
- OLFML3 (olfactomedin like 3)
- HSPA1A (heat shock protein family A (Hsp70) member 1A)
- PXMP2 (peroxisomal membrane protein 2)
- YKT6 (YKT6 vesicular SNARE protein)
- SPRR3 (small proline rich protein 3)
- FKBP11 (FKBP prolyl isomerase 11)
- CALR (calreticulin)
- RAC2 (Rac family small GTPase 2)
- IGL (immunoglobulin lambda locus)
- AGT (angiotensinogen)
- CTSZ (cathepsin Z)
- IL1R2 (interleukin 1 receptor type 2)
- IGKV4-1 (immunoglobulin kappa variable 4-1)
- KIF1B (kinesin family member 1B)

Decreased expression (79):
- ADGRF5 (adhesion G protein-coupled receptor F5)
- ADH1B (alcohol dehydrogenase 1B (class I), beta polypeptide)
- ANOS1 (anosmin 1)
- APBB2 (amyloid beta precursor protein binding family B member 2)
- AQP3 (aquaporin 3 (Gill blood group))
- ARHGAP6 (Rho GTPase activating protein 6)
- BEX1 (brain expressed X-linked 1)
- C7 (complement C7)
- CAV2 (caveolin 2)
- CD36 (CD36 molecule (CD36 blood group))
- CD44 (CD44 molecule (IN blood group))
- CDC25B (cell division cycle 25B)
- CEACAM5 (CEA cell adhesion molecule 5)
- CEP15 (centrosomal protein 15)
- CHRDL1 (chordin like 1)
- CLIC5 (CLIC family member 5)
- CST1 (cystatin SN)
- CXADR (CXADR cell adhesion molecule)
- CXCL12 (C-X-C motif chemokine ligand 12)
- CYP1B1 (cytochrome P450 family 1 subfamily B member 1)
- DCLK1 (doublecortin like kinase 1)
- DST (dystonin)
- EDNRB (endothelin receptor type B)
- EGR3 (early growth response 3)
- F2R (coagulation factor II thrombin receptor)
- FABP4 (fatty acid binding protein 4)
- FABP7 (fatty acid binding protein 7)
- FGF13 (fibroblast growth factor 13)
- GDF15 (growth differentiation factor 15)
- GEM (GTP binding protein overexpressed in skeletal muscle)
- HBB (hemoglobin subunit beta)
- HOXC6 (homeobox C6)
- IDS (iduronate 2-sulfatase)
- IER3 (immediate early response 3)
- IFI27 (interferon alpha inducible protein 27)
- IFI44L (interferon induced protein 44 like)
- IFITM1 (interferon induced transmembrane protein 1)
- IGFBP5 (insulin like growth factor binding protein 5)
- IL13RA2 (interleukin 13 receptor subunit alpha 2)
- IL6 (interleukin 6)
- IRS1 (insulin receptor substrate 1)
- ISG15 (ISG15 ubiquitin like modifier)
- KLF4 (KLF transcription factor 4)
- KYNU (kynureninase)
- LDB2 (LIM domain binding 2)
- LIMCH1 (LIM and calponin homology domains 1)
- LRRN3 (leucine rich repeat neuronal 3)
- MAMLD1 (mastermind like domain containing 1)
- MAN1C1 (mannosidase alpha class 1C member 1)
- MEG3 (maternally expressed 3)
- MYLK (myosin light chain kinase)
- NCALD (neurocalcin delta)
- NEBL (nebulette)
- NEFL (neurofilament light chain)
- NFIB (nuclear factor I B)
- NOL3 (nucleolar protein 3)
- NPY1R (neuropeptide Y receptor Y1)
- NR2F1 (nuclear receptor subfamily 2 group F member 1)
- NR2F2 (nuclear receptor subfamily 2 group F member 2)
- NRN1 (neuritin 1)
- NTRK2 (neurotrophic receptor tyrosine kinase 2)
- PEG10 (paternally expressed 10)
- PIP (prolactin induced protein)
- PLAT (plasminogen activator, tissue type)
- PSIP1 (PC4 and SRSF1 interacting protein 1)
- RNF167 (ring finger protein 167)
- SCGB1A1 (secretoglobin family 1A member 1)
- SCNN1A (sodium channel epithelial 1 subunit alpha)
- SNCA (synuclein alpha)
- STC1 (stanniocalcin 1)
- STX1A (syntaxin 1A)
- SYBU (syntabulin)
- TCIM (transcriptional and immune response regulator)
- TFAP2B (transcription factor AP-2 beta)
- TFPI (tissue factor pathway inhibitor)
- TIPARP (TCDD inducible poly(ADP-ribose) polymerase)
- TLR4 (toll like receptor 4)
- TMEM255A (transmembrane protein 255A)
- TSPAN8 (tetraspanin 8)
